# LJP006 HA1E 24H-PD-173074-3.33

Organism: Homo sapiens
Source: Enrichr library LINCS L1000 Chem Pert
Set type: genes differentially expressed after treatment with a drug or compound
Resource: https://clue.io/

Up-regulated or higher (53):
ACAT2, ACSL1, ADAMTS1, ADRB2, ASNS, CDH3, CDKN1A, CYP51A1, DDAH1, DHCR7, EBP, EMX2, ENPP2, FDFT1, GZMB, HMGCR, HMGCS1, IMPA2, INSIG1, KLF6, KLF9, LDLR, LSS, MAGEA12, MAGEA3,
MAGEA6, MAOA, MB, MME, MSMO1, MTCL1, NQO1, NSDHL, PCK2, PDE4DIP, PDLIM5, PDZK1, PHGDH, PIM1, RHOB, SCD, SERPINB2, SFRP1, SLC1A4, SPON2, SQLE, THBS1, TNFAIP8, TNNT1, TSC22D3,
TXNIP, VDAC1, VNN1

Down-regulated or lower (53):
ITGA6, QPCT, NR4A2, SPON1, PSPH, ABCC5, MET, EAPP, SKAP2, ARHGDIB, TGM2, ABCC3, PLAAT1, TM4SF1, AQP3, PAM, UFM1, IL13RA2, DUSP4, SST, KRT81, FOLR1, PHLDA1, GNA15, BNIP3,
MPZL2, LXN, GALNT6, HSPH1, RGCC, AREG, ARL4C, ARNT2, NPTX2, INHBB, SOX11, UCHL3, NMU, IGFBP2, CP, ADGRF5, DDA1, ADAMDEC1, CCNB2, LYPD1, SPRY1, NRN1, LY75, PRKCH, DCBLD2,
SATB1, IFI44L, PLAT
